Organism: Homo sapiens
Source: Harmonizome dataset LINCS L1000 CMAP CRISPR Knockout Consensus Signatures
Set type: gene perturbation
Association: gene-gene associations by differential expression of gene A following perturbation of gene B
Measurement: gene expression by L1000 assay

Increased expression (250):
LTF, KRT19, OLFM4, CHGB, AGR2, GALNT3, CXCL13, CDC20, IGF1, ALDH1A2, AKAP7, PRKCZ, MPPED2, RGS5, DLK1, GPM6B, SLC37A4, FXYD3, GNA11, ALDH1A1, DACH1, FIS1, EPCAM, XIC, TSPAN13,
S100P, SFRP1, SCGB2A1, COL14A1, ELAPOR1, SCGB1D2, PLCB1, QPCT, CADM1, SCGB2A2, ATP8A1, SPINT2, NUSAP1, MYO5C, SCG5, MSX1, LEF1, RFX5, RFC5, CDS1, TBC1D4, TCF4, COCH, DEPTOR, PDGFA,
HSD17B12, PEG3, FBLN1, HOOK2, JCHAIN, RAP1GAP2, ENPP2, EDN3, TIMM17B, CHN2, LPAR1, DESI1, GOLGA8A, ST18, DENND2D, FXR1, CDH1, FKBP11, TGM2, CCDC92, MGP, APOD, SYT1, OSR2, SORBS1,
FHL1, TMX4, AMIGO2, SPARCL1, G0S2, PDZRN3, DHRS11, CERK, NEFH, MYBPC1, STK26, CEP57, CST1, PRDX2, AKAP8, TBL1XR1, OGN, CFD, CCL19, MAP2K6, CTSZ, NEAT1, VAMP1, PLN, TBX3,
SRPK2, MEIS2, VOPP1, SLC5A6, TPD52L1, PRKACB, SEMA3C, RPS6KA5, ATP1A2, SORBS2, CST3, CAPN3, EFHD2, ID1, JAM3, ACD, SIDT2, MDK, DES, SERPINA1, FGL2, CKS2, IGFBP6, PLA2G2A, MCUB,
HEPH, WDR7, OCRL, ABCA5, TRRAP, VPS13C, CCND2, HMMR, MAOB, AKR1C2, PTTG1, CILP, CHRDL1, COL6A2, CHGA, PRSS3, MPZL2, CAPN6, SIDT1, LDB3, TP53BP1, PAGE4, STX18, DYNC1I1, PTPRN2,
REG1A, THYN1, TIAM1, REG3A, MYT1L, FZD10, TPD52L2, TCAF1, DPT, SI, PDGFC, KIF14, ST3GAL5, MAP2K2, ICA1, CENPX, MAF, NPTN, NEK2, ZBTB20, ABCA8, CTSH, SPRED2, REV3L, SNX1,
RBM47, TACSTD2, OGFOD3, NELL2, ANXA5, FGFR1, SLC26A3, POU2AF1, XYLT1, CDCP1, PALLD, GRIA2, RAB40B, ORC5, ZNF589, CUX1, ADAMTS1, CDKN3, SOBP, USP48, NRIP1, TBC1D12, C11orf71, CHKA, ELF5,
SLC26A2, CBX7, SERPINF1, MYH11, AGA, ACTC1, VAMP8, CASP9, DEFA5, AASDHPPT, CHFR, RUNDC3B, RGS2, PILRB, TMEM106B, ST6GALNAC2, MXD4, CD44, AHI1, H2AX, LZTFL1, DHRS7, P2RY14, AKR1C1, KCNAB1,
ASPM, MS4A6A, CORO1C, LIPG, ING3, CDC42EP4, TRAPPC4, LY75, COQ8A, MANSC1, MAGEB2, ABCC5, MBNL2, FAM3C, PDLIM5, ST14, PREB, RALGDS, ANKMY2, PSPC1, ID4, CNN1, GPX3, PKIA, CRTC3

Decreased expression (249):
RPS4Y1, LOX, PNMA2, DEFB1, CLEC2B, AHNAK2, XPO7, THBS1, OSMR, MVP, CCL2, KLK7, S100A8, TUBB2A, NNMT, ALOX5AP, IFIT3, S100A9, EIF1AY, CXCL8, MGLL, SLC75A1, DOK5, DRAM1, LY96,
KLK10, TARBP1, COL11A1, COL5A1, DNAJA3, KLK11, CYP2B6, UBB, LAPTM4B, TIMM22, PITX3, GYPC, DAPK1, KDM5D, OXTR, TNFSF10, LAPTM5, B4GALT5, FGA, IFITM3, CA12, CITED2, CD74, RGCC, BBOX1,
IL32, PDZD2, TLN1, LCP1, BAMBI, VSIG4, PPP1R3C, SPINK5, OASL, RSAD2, BHMT, AGT, NVL, SCEL, ADM, CPA4, CHAC1, TWIST1, SERPINB2, ADGRE1, GSPT1, PXDN, RRAGA, PDZK1IP1, RFTN1,
APOBEC3A, CASP2, BCAT2, IGFBP2, PSAT1, CALR, CXCL10, IGFBP1, WNK1, CYP4B1, ARG1, BEX3, F2R, RSL1D1, CDH6, TBXA2R, HLA-DRB1, TYROBP, KRT1, NCF2, BID, DDX3Y, KLK8, CTSD, FLRT2,
MARCKS, PTGES, CCNF, TNFRSF12A, IFIT1, MBOAT2, FOLR1, RUNX1, BHMT2, NIBAN1, BPHL, SLC4A4, LGALS13, IRX5, THY1, GBP1, CYP26A1, ANTXR1, BPIFA1, UXT, PRSS21, SOX11, POSTN, COL8A1, POPDC3,
HSPB8, IL24, CD163, NOX4, FCN1, ITGB2, HLA-DQA1, IFI16, HOXC10, ZNF395, KCTD20, KHDRBS3, LST1, ACTB, TNFSF4, ASS1, UBE2H, ALDH3B1, PMM2, IFITM2, UPK1B, MCTP1, WT1, EIF5A, CNN3,
ATP6V0C, HLA-DRA, ARHGDIB, FMO1, TFAP2A, YIPF5, HPD, AIF1, DPYS, SLC2A1, IFITM1, DEPP1, PFKFB3, MTHFD1, CHI3L1, CCKBR, GMFG, ORC1, CRISP3, EIF2AK2, TOR4A, BICD1, FGB, MRC2, SPP1,
THBS2, PRUNE2, ASCL1, TAGLN2, IRS2, EXOC5, KRT17, CEBPD, ELF3, MDM2, CRABP2, CLDN1, MYO1B, CA2, CP, ERAP1, DDR2, KLF6, PIM1, LEPROTL1, CD36, IFI44, PCCB, MEST, B4GALT1,
GRB7, TFR2, EZR, FRS2, TGM1, YWHAE, OLFML2A, HS2ST1, ETFB, SCARB2, TCTN2, TRIM22, TREM1, EPPK1, ZNF217, GDF15, OPHN1, PODXL, TGFB1, HCK, GNA13, HIP1, ABCC1, SLFN12, HSPE1,
TDO2, SLC17A3, CDSN, EHD2, FJX1, GTF2I, SLC16A1, IL1RAP, HPX, RELB, KLK12, LOXL2, IFIT2, CYBB, CDCA4, DAB2, GASK1B, TLR4, KLF7, EREG, PTGER3, TIMP2, CBS, CHP1

Gene list: MAPK3
mitogen-activated protein kinase 3. The protein encoded by this gene is a member of the MAP kinase family. MAP kinases, also known as extracellular signal-regulated kinases (ERKs), act in a signaling cascade that regulates various cellular processes such as proliferation, differentiation, and cell cycle progression in response to a variety of extracellular signals. This kinase is activated by upstream kinases, resulting in its translocation to the nucleus where it phosphorylates nuclear targets. Alternatively spliced transcript variants encoding different protein isoforms have been described. [provided by RefSeq, Jul 2008] (NCBI Entrez Gene Database, 5595)
Link: https://ncbi.nlm.nih.gov/gene/5595
